Gene list: ZNF76
Species: Homo sapiens
Database: Harmonizome dataset CM4AI KOLF21J CRISPRi Gene Perturbation Atlas
Description: zinc finger protein 76.  (NCBI Entrez Gene Database, 7629)
Set type: gene perturbation
Association: gene-gene perturbation associations by differential expression of gene A following perturbation of gene B
Measurement: gene expression by RNA-seq

Increased expression (192):
DHRS9 TBX15 PCDHGB3 CASP5 CNTNAP4 OR2B6 WNT3A PCDHB6 NDST4 TSGA13 FCGR1A XAF1 PI16 MAGEB10 ZSCAN5B CHRND SLC6A1 AZGP1 UMOD OR10A2 PNLDC1 SLC22A9 GALR2 OR8S1 SPINK13
S100A1 SHH KIF2B ACVRL1 GADL1 TRPV6 ANKRD34A TRIM74 NFAM1 SLC22A13 CCL5 SLC6A7 INHBC GPR75 C1QL3 SPDYC S100B CLDN22 C7 SOAT2 SMCP GCSAM OR52E5 SLC2A2 PKD2L1
ADGRG7 UNC93A NECTIN4 PLAAT2 C17orf113 TBX3 SH3TC2 CACNA1S CFHR3 COL19A1 P2RY4 ADAMTSL4-AS2 OR2A5 ACOT4 RAB44 PCDHA3 OAS2 RHOXF2 IFIT2 PCDHB11 CLDN9 OLAH ULBP1 MSX1 KIF1C-AS1
GOLGA6B C9orf57 MESP1 PDCD1LG2 POU2AF1 MAGED4B POTEI RETN VTCN1 GH1 AQP1 VAV1 CETP SLC8A3 ZBED6 C8G TBX1 CAMK2A APOC4 TRIM50 JSRP1 EDN2 SERPINA5 VWA3B A3GALT2
ALAS2 ISLR TEKT2 ADAM7 ASTL SVOP CACNA2D4 IP6K3 GOLGA8R TMEM52B CPN2 ETV3L KIF19 IRX4 ICAM2 ERICH4 NEUROD4 PASD1 ESPNL LGALS14 CNGB1 THEM5 RBBP8NL DMRTB1 NT5C1B
PNLIP SYTL4 LST1 PTCRA BTNL9 PABPC1L2B CRLF2 CNIH4 HEY2 IFT46 PAFAH1B1 PITHD1 HIGD1A BCAR1 SARDH ZNF230 FANCD2 TRIP11 VIPR1 RUNDC1 NUDT8 FURIN DUS4L CRBN SNX8
AKAP3 DCUN1D2 ACSM1 CYP46A1 HIKESHI NELL1 DZIP1 HENMT1 TNFAIP3 KPTN KCNIP4 LBR HMGB2 RAPGEF4 NCLN ZNF16 RENBP AKAP8 ANXA2 C5AR1 SNPH PI15 B3GNT8 KLHL31 ERGIC3
PSMC6 DYRK1A CARD19 CES2 BPNT1 FOXK1 ZNF891 KIF18A SETD7 DYRK1B IFT27 THEM6 BBS9 AP2B1 AGO4 ECE1 ARMCX3

Decreased expression (109):
- SLC2A9 (solute carrier family 2 member 9)
- KCNK13 (potassium two pore domain channel subfamily K member 13)
- DBT (dihydrolipoamide branched chain transacylase E2)
- TIE1 (tyrosine kinase with immunoglobulin like and EGF like domains 1)
- HPCAL4 (hippocalcin like 4)
- COL8A2 (collagen type VIII alpha 2 chain)
- CACNA1F (calcium voltage-gated channel subunit alpha1 F)
- SMARCD3 (SWI/SNF related BAF chromatin remodeling complex subunit D3)
- ZNF581 (zinc finger protein 581)
- LTC4S (leukotriene C4 synthase)
- IZUMO4 (IZUMO family member 4)
- CATSPER4 (cation channel sperm associated 4)
- GLIPR1L2 (GLIPR1 like 2)
- DDX60 (DExD/H-box helicase 60)
- PABPC4L (poly(A) binding protein cytoplasmic 4 like)
- ACE2 (angiotensin converting enzyme 2)
- ADCY4 (adenylate cyclase 4)
- ITGA11 (integrin subunit alpha 11)
- FAM221B (family with sequence similarity 221 member B)
- FKBPL (FKBP prolyl isomerase like)
- COL15A1 (collagen type XV alpha 1 chain)
- GSTT2 (glutathione S-transferase theta 2 (gene/pseudogene))
- OR2F1 (olfactory receptor family 2 subfamily F member 1)
- EMC8 (ER membrane protein complex subunit 8)
- IRGM (immunity related GTPase M)
- TPPP2 (tubulin polymerization promoting protein family member 2)
- C4orf50 (chromosome 4 open reading frame 50)
- GJB5 (gap junction protein beta 5)
- SLC12A3 (solute carrier family 12 member 3)
- FAIM2 (Fas apoptotic inhibitory molecule 2)
- NTRK1 (neurotrophic receptor tyrosine kinase 1)
- AKAP14 (A-kinase anchoring protein 14)
- MFAP4 (microfibril associated protein 4)
- PLEK2 (pleckstrin 2)
- HAL (histidine ammonia-lyase)
- RUFY4 (RUN and FYVE domain containing 4)
- OR2AG2 (olfactory receptor family 2 subfamily AG member 2)
- MS4A12 (membrane spanning 4-domains A12)
- PTPN7 (protein tyrosine phosphatase non-receptor type 7)
- NUP88 (nucleoporin 88)
- FZD1 (frizzled class receptor 1)
- TMEM235 (transmembrane protein 235)
- LOC124904542 (uncharacterized LOC124904542)
- AMIGO1 (adhesion molecule with Ig like domain 1)
- NPIPB15 (nuclear pore complex interacting protein family member B15)
- C6orf163 (chromosome 6 open reading frame 163)
- MAMDC4 (MAM domain containing 4)
- BTNL8 (butyrophilin like 8)
- PTGDS (prostaglandin D2 synthase)
- MSS51 (MSS51 mitochondrial translational activator)
- USP46 (ubiquitin specific peptidase 46)
- LYG1 (lysozyme g1)
- UCHL5 (ubiquitin C-terminal hydrolase L5)
- FBXL14 (F-box and leucine rich repeat protein 14)
- MON1A (MON1 vesicular trafficking associated A)
- BLTP3A (bridge-like lipid transfer protein family member 3A)
- F3 (coagulation factor III, tissue factor)
- RCN1 (reticulocalbin 1)
- CD99 (CD99 molecule (Xg blood group))
- PLPP3 (phospholipid phosphatase 3)
- CPOX (coproporphyrinogen oxidase)
- TENT5A (terminal nucleotidyltransferase 5A)
- SMAD9 (SMAD family member 9)
- PTP4A3 (protein tyrosine phosphatase 4A3)
- SEZ6 (seizure related 6 homolog)
- DCAF12L2 (DDB1 and CUL4 associated factor 12 like 2)
- LDLRAD2 (low density lipoprotein receptor class A domain containing 2)
- CDX4 (caudal type homeobox 4)
- AFP (alpha fetoprotein)
- MAP1LC3A (microtubule associated protein 1 light chain 3 alpha)
- CTTNBP2NL (CTTNBP2 N-terminal like)
- IDH2 (isocitrate dehydrogenase (NADP(+)) 2)
- OMD (osteomodulin)
- MTG2 (mitochondrial ribosome associated GTPase 2)
- CLTC (clathrin heavy chain)
- EMC7 (ER membrane protein complex subunit 7)
- SOX7 (SRY-box transcription factor 7)
- ARSI (arylsulfatase family member I)
- GALNT3 (polypeptide N-acetylgalactosaminyltransferase 3)
- TULP1 (TUB like protein 1)
- FHIP1A (FHF complex subunit HOOK interacting protein 1A)
- XRN1 (5'-3' exoribonuclease 1)
- CPEB2 (cytoplasmic polyadenylation element binding protein 2)
- TP53INP1 (tumor protein p53 inducible nuclear protein 1)
- GLYCTK (glycerate kinase)
- INPP5A (inositol polyphosphate-5-phosphatase A)
- ZNF256 (zinc finger protein 256)
- VPS54 (VPS54 subunit of GARP complex)
- EHBP1 (EH domain binding protein 1)
- DYNC2H1 (dynein cytoplasmic 2 heavy chain 1)
- PIAS1 (protein inhibitor of activated STAT 1)
- LTBP1 (latent transforming growth factor beta binding protein 1)
- ADCY1 (adenylate cyclase 1)
- CCDC122 (coiled-coil domain containing 122)
- PPIC (peptidylprolyl isomerase C)
- SPATC1 (spermatogenesis and centriole associated 1)
- ZNF384 (zinc finger protein 384)
- SCAF11 (SR-related CTD associated factor 11)
- SELENON (selenoprotein N)
- QTMAN (queuosine-tRNA mannosyltransferase)
- IL7 (interleukin 7)
- DICER1 (dicer 1, ribonuclease III)
- CNPY4 (canopy FGF signaling regulator 4)
- UQCRQ (ubiquinol-cytochrome c reductase complex III subunit VII)
- RBM3 (RNA binding motif protein 3)
- KRCC1 (lysine rich coiled-coil 1)
- PTPRG (protein tyrosine phosphatase receptor type G)
- STK17A (serine/threonine kinase 17a)
- ENPEP (glutamyl aminopeptidase)
